# endometrial cancer DOID-1380 human GSE17025 sample 839

Organism: Homo sapiens
Source: Enrichr library Disease Perturbations from GEO
Set type: genes differentially expressed in disease samples or models against controls
Resource: http://www.ncbi.nlm.nih.gov/geo/

Up-regulated or higher (289):
ABRACL ACTB ACTR3 ADAR ADM AGR2 AHSA1 AKR1C1 AKR1C2 AKR1C3 ALDH18A1 ALDOA ANP32E ANXA1 ANXA2 ANXA2P2 AP2M1 ARF3 ARL6IP1 ARL6IP5 ARPC2 ARPC3 ATP1B1 ATP1B3 ATP5F1A
ATP5F1B ATP5F1C ATP5MJ ATP5MK ATP6V1A B2M B4GALT5 BAMBI BCAP31 BEX5 BLCAP BNIP3 BST2 C3 CALM1 CCNB1 CCT2 CCT3 CCT6A CCT7 CD24 CD63 CDC123 CDH1 CDK2AP1
CEBPB CFL1 CKAP4 CKS2 COL4A1 COX6B1 COX6C COXFA4 CRELD2 CSNK2B CTHRC1 CTSB CTSV CXADR CXCL10 CXCL14 CXCR4 CXXC5 CYAT1 CYFIP1 DAD1 DBI DCAF6 DDX1 DDX21
DEK DKK4 DLK1 DNAJC10 DSP DYNLL1 E2F3 ECHS1 EIF2AK1 EIF4H ELOF1 ENC1 ENO1 ENOPH1 EPCAM ERMP1 ERO1A F11R FABP5 FTH1 FTL GAD1 GAPDH GARS1 GDI2
GGCT GGH GNAS GNG5 GPI GTF3C6 H2AZ1 H4C3 HEY1 HIF1A HLA-A HLA-B HLA-C HLA-DRB1 HLA-DRB5 HNRNPA3 HNRNPAB HOXC6 HP HPR HSD17B10 HSP90AA1 HSP90AB1 HSP90B1 HSPA1B
HSPA5 HSPA8 HSPB1 HSPD1 IARS2 IFI27 IFI30 IFI6 IFITM1 IFITM2 IFITM3 IGHG2 IRF2BPL ISG15 JPT2 KPNA2 KPNB1 KRT18 LAPTM4B LASP1 LBR LDHA LDHB LGALS3BP LRP11
LRP4 LTBP1 LTF MARCKSL1 MELK MEST MGST2 MIF MIR1244-3 MLEC MLPH MMADHC MRPL3 MSN MT-ATP6 MT-CO1 MT-CO2 MT-ND2 MT-ND3 MT-ND4 MTIF2 NCOA4 NCOA7 NDRG1 NDUFA1
NDUFA12 NDUFB9 NDUFS5 NDUFS6 NET1 NME1 NPC2 NPM1 NQO1 NUCLEOLIN NUP107 OAT ODC1 P4HB PABPC1 PABPC3 PARK7 PCLAF PDIA3 PDIA6 PDLIM1 PGAM1 PGK1 PIGR PPIA
PPIB PPP1CC PRDX1 PSAP PSMA1 PSMA4 PSMA6 PSMA7 PSMB5 PSMC1 PSMC2 PSMD14 PTMA PTP4A2 PTTG1 RAB5IF RAB6C RAC1 RAN RBBP7 RBM4 RCC2 RPL22L1 RPL8 RPN2
RPS3 RRM2 RTRAF SCP2 SDCBP SEC31B SEC61B SEPHS2 SERPINA3 SERPINH1 SFN SLC25A3 SLC25A5 SLC25A6 SLC35E3 SLC38A1 SLC7A5 SLPI SMIM15 SMS SNRPB SNRPD3 SNRPG SOD1 SOX4
SPCS1 SPCS2P4 SPINT2 SRP9 SSR2 STARD7 STC1 TACSTD2 TALDO1 TFF3 TFRC TGFBI TM9SF2 TMBIM6 TMEM50A TMSB10 TOP1 TOP2A TPI1 TSPAN13 TUBA1B TUBA1C TUBB TUBB4B TXNDC5
TXNRD1 UCP2 UQCRC1 VAMP8 VAV3 VOPP1 XPOT YBX1 YTHDF1 YWHAB YWHAG YWHAZ ZNG1A ZWINT

Down-regulated or lower (311):
ACAD11, ACSL5, ACTA2, ACTG1, ALDH1A2, AMOTL2, AMT, ANAPC4, ANKRA2, ANXA3, ANXA4, ARGLU1, ARMCX1, ARMCX6, ASRGL1, ATF3, ATRAID, BCAT1, BEX1, BEX2, BEX3, C12orf57, C19orf33, C2CD5, CAV1,
CCN1, CCN2, CCNL2, CD81, CDC16, CDIPT, CDK5RAP3, CIRBP, CNTN3, COL1A2, COL27A1, COL3A1, COPB1, CPED1, CSRP1, CTSK, CXCL12, D2HGDH, DCN, DDX17, DLX6-AS1, DMTF1, DUSP1, DUSP2, DUT,
EEF1B2, EEF1G, EEF2, EGR1, EIF3E, EIF3L, EIF4A2, ENGASE, ENOSF1, ENPP2, ENPP3, EPB41L4A-AS1, EPM2AIP1, ERRFI1, EXOC1, F3, FAM156B, FAM169A, FAM8A1, FAU, FMOD, FOS, FOSB, FYB2, GABARAPL1,
GABRP, GAS5, GAS6, GASK1B, GBE1, GGA1, GJA1, GOLGA6L5P, GOLGA8A, GOLGA8H, GPRASP2, GTF2IP1, H3-3B, HERPUD1, HMGB1, HMGN3, HNRNPA1, HNRNPH1, HOXB3, HSPA1A, ID2, ID2B, ID3, ID4, IFT20,
IGFBP3, IGFBP7, IL1R1, IRS1, ITM2B, JTB, JUN, KCTD12, KHDC4, KIZ, KLHDC2, LIMS3, LIMS3-LOC440895, LOC100131564, LOC100505650, LOC100505776, LUC7L3, LUM, MAFF, MAP3K1, MAT2A, MATN2, METTL3, MGC70870, MICU2,
MICU3, MIR23AHG, MMP26, MMP7, MORF4L1, MORF4L2, MSX1, MTCH1, MYADM, NBL1, NBPF14, NBPF15, NBPF9, NDN, NDNF, NISCH, NOP53, NOTCH2NLA, NR2F2, NR4A2, NSA2, NSUN5P2, NTN4, OFD1, OSR2,
PABPC4L, PAM, PAMR1, PAN3, PAPSS1, PCDH18, PDGFRA, PEG3, PFDN5, PGGHG, PGRMC1, PI4KAP1, PILRB, PKD1P1, PKDCC, PLAGL1, PLPP1, PLSCR4, PNISR, PRNP, PTTG1IP, PWWP3B, RASD1, RBM24, RBM39,
RCBTB2, REEP5, RESF1, RGL1, RHEX, RND3, RPL10A, RPL11, RPL12, RPL13, RPL13A, RPL13AP6, RPL15, RPL17, RPL19, RPL21, RPL22, RPL23A, RPL24, RPL26, RPL27, RPL27A, RPL29, RPL3, RPL30,
RPL31, RPL32, RPL34, RPL35, RPL35A, RPL37A, RPL38, RPL39, RPL4, RPL41, RPL5, RPL7, RPL7A, RPL9, RPLP0, RPLP1, RPS11, RPS13, RPS14, RPS14P3, RPS15A, RPS16, RPS17, RPS18, RPS20,
RPS21, RPS23, RPS24, RPS25, RPS27, RPS27A, RPS28, RPS29, RPS3A, RPS4X, RPS5, RPS7, RPS8, RPS9, RPSA, RSL24D1, RSRP1, RXFP1, SACM1L, SAT1, SCGB1D2, SCGB2A1, SCGB3A1, SDHAP2, SDR39U1,
SEC62, SELENOP, SF3B1, SFRP4, SGK1, SHLD2, SIDT2, SKP1, SLTM, SMAD9, SMIM10L2B, SNHG1, SNHG6, SNHG8, SNRPD2, SOX17, SPARCL1, SPATA20, SPIN1, SPSB3, SRSF11, SRSF2, SRSF5, SRSF6, ST13,
ST3GAL5, STX18, SUMO2, TCEAL4, TCF4, TCIRG1, TFPI2, THUMPD1, TIMP2, TMA7, TMEM200A, TMEM230, TMSB4X, TNFSF10, TOMM7, TOP2B, TPT1, TSC22D1, TSPYL4, TTC14, TUBA1A, TXNIP, UBE4A, UCA1, VPS51,
WASH3P, WDR82, WIF1, WNT5A, WSB1, XIST, ZBTB4, ZFP36, ZFP36L2, ZNF83, ZRANB2

Study: GSE17025
